Organism: Homo sapiens
Source: Harmonizome dataset LINCS L1000 CMAP Signatures of Differentially Expressed Genes for Small Molecules
Set type: small molecule perturbation
Association: gene-small molecule associations by differential expression of gene following small molecule perturbation
Measurement: gene expression by L1000 assay

Increased expression (39):
ACSF2, ACTA2, ACTG2, ADH1B, AGR2, ASMTL, CCN2, CLIC5, CLSTN1, DDAH1, DDX3Y, DKK1, EGR1, EIF1AY, FOSB, GET1, GPATCH8, GPER1, GREM1, HSPA2, IGFBP7, KDM5D, KIF5C, KRT19, LXN,
NET1, NR3C1, RBKS, RCAN1, S100P, SRPX, TCTA, THBS1, TMC5, UGCG, VAV3, VNN1, XYLT1, YPEL5

Decreased expression (44):
- IGFBP2 (insulin like growth factor binding protein 2)
- NLRP2 (NLR family pyrin domain containing 2)
- SLC6A8 (solute carrier family 6 member 8)
- VCAN (versican)
- PFKFB3 (6-phosphofructo-2-kinase/fructose-2,6-biphosphatase 3)
- PPP1R3C (protein phosphatase 1 regulatory subunit 3C)
- EGLN3 (egl-9 family hypoxia inducible factor 3)
- CTSC (cathepsin C)
- ACAT2 (acetyl-CoA acetyltransferase 2)
- SCD (stearoyl-CoA desaturase)
- EIF5A (eukaryotic translation initiation factor 5A)
- AK4 (adenylate kinase 4)
- LTB (lymphotoxin beta)
- SUB1 (SUB1 regulator of transcription)
- FAM13A (family with sequence similarity 13 member A)
- TMEM45A (transmembrane protein 45A)
- CD53 (CD53 molecule)
- ADM (adrenomedullin)
- RGS1 (regulator of G protein signaling 1)
- CYB5A (cytochrome b5 type A)
- HK2 (hexokinase 2)
- MLLT11 (MLLT11 transcription factor 7 cofactor)
- KRT6B (keratin 6B)
- EIF4G1 (eukaryotic translation initiation factor 4 gamma 1)
- KRT14 (keratin 14)
- S100A8 (S100 calcium binding protein A8)
- IPO13 (importin 13)
- KRT6A (keratin 6A)
- NEFH (neurofilament heavy chain)
- ME2 (malic enzyme 2)
- RPS11 (ribosomal protein S11)
- KRT17 (keratin 17)
- IQGAP1 (IQ motif containing GTPase activating protein 1)
- CALR (calreticulin)
- EIF1AX (eukaryotic translation initiation factor 1A X-linked)
- ECM1 (extracellular matrix protein 1)
- SFTPB (surfactant protein B)
- 1060P11.3
- CSTA (cystatin A)
- DPYSL3 (dihydropyrimidinase like 3)
- EMP3 (epithelial membrane protein 3 (MAM blood group))
- TNIK (TRAF2 and NCK interacting kinase)
- JCHAIN (joining chain of multimeric IgA and IgM)
- YWHAE (tyrosine 3-monooxygenase/tryptophan 5-monooxygenase activation protein epsilon)

Gene list: BRD-K70642949_GSK-2334470_PC3_24_h_1.11_um
